LJP006 HME1 24H-torin-1-0.12
Homo sapiens, Enrichr library LINCS L1000 Chem Pert

Set type: genes differentially expressed after treatment with a drug or compound
Resource: https://clue.io/

Up-regulated or higher (105):
NUAK1, IGF2R, KYNU, CIRBP, SAT1, ANK3, KRT17, HMGA2, LAMB3, CXCL2, SPOCK1, TGFB1I1, HDAC9, KDM5A, EIF3E, VCAN, SOX4, IFI6, TGFBI, SNHG32, MXI1, NPC1, CD200, DUSP4, LIMS1,
GADD45B, EGFR, ACKR3, ZNF277, EMP1, MN1, LGALS3, CD55, TPP1, SPATA20, IGF2BP2, DMD, LAMB2, RPL22, DKK3, SQSTM1, LAMA3, EIF4A2, SEMA3C, MEF2C, CD9, EIF4B, COL18A1, IFITM1, RIOK3,
VWA8, TSPAN31, CCNB1IP1, IGBP1, KDM5B, MYC, FHL1, SRPX, SSPN, TGFB2, IRS2, GRN, COL11A1, KLHL24, JAG1, RGS10, ABCA1, CHMP1B, MME, H2AC25, MMP1, GOLGA8A, INHBA, HBP1, PAN2,
LTA4H, NSA2, TNS3, CCN2, MRC2, GULP1, TFPI2, H2BC21, ST6GALNAC2, RNASET2, CDK5RAP3, IRF7, GJA1, AREG, BHLHE41, NOP53, MAFF, IL1B, LAMC2, TPM1, MAF, MFAP5, IKZF1, AMIGO2, ZNF91,
TSC22D1, AOX1, N4BP2L1, FXR1, LXN

Down-regulated or lower (112):
- ACAT2 (acetyl-CoA acetyltransferase 2)
- ADI1 (acireductone dioxygenase 1)
- AKR1B10 (aldo-keto reductase family 1 member B10)
- AQP3 (aquaporin 3 (Gill blood group))
- ASF1B (anti-silencing function 1B histone chaperone)
- ASPM (assembly factor for spindle microtubules)
- ATAD2 (ATPase family AAA domain containing 2)
- AURKA (aurora kinase A)
- BARD1 (BRCA1 associated RING domain 1)
- BIRC5 (baculoviral IAP repeat containing 5)
- BUB1 (BUB1 mitotic checkpoint serine/threonine kinase)
- CA12 (carbonic anhydrase 12)
- CALR (calreticulin)
- CBR3 (carbonyl reductase 3)
- CCDC86 (coiled-coil domain containing 86)
- CCL19 (C-C motif chemokine ligand 19)
- CCNA2 (cyclin A2)
- CCNF (cyclin F)
- CDC20 (cell division cycle 20)
- CDC25A (cell division cycle 25A)
- CDCA3 (cell division cycle associated 3)
- CDCA8 (cell division cycle associated 8)
- CDK1 (cyclin dependent kinase 1)
- CDKN3 (cyclin dependent kinase inhibitor 3)
- CENPA (centromere protein A)
- CENPE (centromere protein E)
- CEP55 (centrosomal protein 55)
- CIT (citron rho-interacting serine/threonine kinase)
- CKAP2 (cytoskeleton associated protein 2)
- CKS2 (CDC28 protein kinase regulatory subunit 2)
- CSRP1 (cysteine and glycine rich protein 1)
- CXCL9 (C-X-C motif chemokine ligand 9)
- DBF4 (DBF4-CDC7 kinase regulatory subunit)
- DBI (diazepam binding inhibitor, acyl-CoA binding protein)
- DDIT4 (DNA damage inducible transcript 4)
- DEPDC1 (DEP domain containing 1)
- DHCR24 (24-dehydrocholesterol reductase)
- DHCR7 (7-dehydrocholesterol reductase)
- DLGAP5 (DLG associated protein 5)
- EBP (EBP cholestenol delta-isomerase)
- EMP2 (epithelial membrane protein 2)
- ENO1 (enolase 1)
- EZH2 (enhancer of zeste 2 polycomb repressive complex 2 subunit)
- FDFT1 (farnesyl-diphosphate farnesyltransferase 1)
- FEN1 (flap structure-specific endonuclease 1)
- FOXM1 (forkhead box M1)
- GCLM (glutamate-cysteine ligase modifier subunit)
- GRIA2 (glutamate ionotropic receptor AMPA type subunit 2)
- GTSE1 (G2 and S-phase expressed 1)
- H2AX (H2A.X variant histone)
- HACD3 (3-hydroxyacyl-CoA dehydratase 3)
- HJURP (Holliday junction recognition protein)
- HMGCS1 (3-hydroxy-3-methylglutaryl-CoA synthase 1)
- HMMR (hyaluronan mediated motility receptor)
- ICMT (isoprenylcysteine carboxyl methyltransferase)
- IDI1 (isopentenyl-diphosphate delta isomerase 1)
- IGL (immunoglobulin lambda locus)
- INSIG1 (insulin induced gene 1)
- KIF18B (kinesin family member 18B)
- KIF20A (kinesin family member 20A)
- KIF23 (kinesin family member 23)
- KIF4A (kinesin family member 4A)
- KPNA2 (karyopherin subunit alpha 2)
- LMNB2 (lamin B2)
- LSM5 (LSM5 homolog, U6 small nuclear RNA and mRNA degradation associated)
- MAD2L1 (mitotic arrest deficient 2 like 1)
- MALL (mal, T cell differentiation protein like)
- MELK (maternal embryonic leucine zipper kinase)
- MKI67 (marker of proliferation Ki-67)
- MSMO1 (methylsterol monooxygenase 1)
- MYBL2 (MYB proto-oncogene like 2)
- MYCBP (MYC binding protein)
- NAT1 (N-acetyltransferase 1)
- NCAPG (non-SMC condensin I complex subunit G)
- NCAPG2 (non-SMC condensin II complex subunit G2)
- NCAPH (non-SMC condensin I complex subunit H)
- NDC80 (NDC80 kinetochore complex component)
- NEIL3 (nei like DNA glycosylase 3)
- NUSAP1 (nucleolar and spindle associated protein 1)
- OIP5 (Opa interacting protein 5)
- PBK (PDZ binding kinase)
- PGD (phosphogluconate dehydrogenase)
- PLK1 (polo like kinase 1)
- PRC1 (protein regulator of cytokinesis 1)
- PSAT1 (phosphoserine aminotransferase 1)
- PTTG1 (PTTG1 regulator of sister chromatid separation, securin)
- RACGAP1 (Rac GTPase activating protein 1)
- RAD51C (RAD51 paralog C)
- RRM2 (ribonucleotide reductase regulatory subunit M2)
- SCD (stearoyl-CoA desaturase)
- SCML1 (Scm polycomb group protein like 1)
- SELENOP (selenoprotein P)
- SHCBP1 (SHC binding and spindle associated 1)
- SMC2 (structural maintenance of chromosomes 2)
- SMC4 (structural maintenance of chromosomes 4)
- SPAG5 (sperm associated antigen 5)
- SPC25 (SPC25 component of NDC80 kinetochore complex)
- SUV39H1 (SUV39H1 histone lysine methyltransferase)
- TACC3 (transforming acidic coiled-coil containing protein 3)
- TIMELESS (timeless circadian regulator)
- TK1 (thymidine kinase 1)
- TMPO (thymopoietin)
- TMT1A (thiol methyltransferase 1A)
- TOP2A (DNA topoisomerase II alpha)
- TPM4 (tropomyosin 4)
- TPX2 (TPX2 microtubule nucleation factor)
- TSPAN13 (tetraspanin 13)
- TUBG1 (tubulin gamma 1)
- UBE2C (ubiquitin conjugating enzyme E2 C)
- UBE2S (ubiquitin conjugating enzyme E2 S)
- YKT6 (YKT6 vesicular SNARE protein)
- ZWINT (ZW10 interacting kinetochore protein)
